CPC004 VCAP 6H-niclosamide-10.0
Homo sapiens, Enrichr library LINCS L1000 Chem Pert

Set type: genes differentially expressed after treatment with a drug or compound
Resource: https://clue.io/

Up-regulated or higher (126):
- CBFA2T2 (CBFA2/RUNX1 partner transcriptional co-repressor 2)
- ATP11A (ATPase phospholipid transporting 11A)
- BCL10 (BCL10 immune signaling adaptor)
- EDEM2 (ER degradation enhancing alpha-mannosidase like protein 2)
- EIF5A (eukaryotic translation initiation factor 5A)
- ARHGAP28 (Rho GTPase activating protein 28)
- ARHGAP33 (Rho GTPase activating protein 33)
- CNOT8 (CCR4-NOT transcription complex subunit 8)
- IFI44L (interferon induced protein 44 like)
- GPR12 (G protein-coupled receptor 12)
- RRP8 (ribosomal RNA processing 8)
- C5 (complement C5)
- SLC22A1 (solute carrier family 22 member 1)
- ATP2B1 (ATPase plasma membrane Ca2+ transporting 1)
- DNAH9 (dynein axonemal heavy chain 9)
- BCR (BCR activator of RhoGEF and GTPase)
- EIF1AX (eukaryotic translation initiation factor 1A X-linked)
- CTF1 (cardiotrophin 1)
- CLEC4A (C-type lectin domain family 4 member A)
- GRM5 (glutamate metabotropic receptor 5)
- COL1A1 (collagen type I alpha 1 chain)
- RPL18 (ribosomal protein L18)
- GARRE1 (granule associated Rac and RHOG effector 1)
- APIP (APAF1 interacting protein)
- CHRNA9 (cholinergic receptor nicotinic alpha 9 subunit)
- DCAF10 (DDB1 and CUL4 associated factor 10)
- GYPA (glycophorin A (MNS blood group))
- WSB2 (WD repeat and SOCS box containing 2)
- PKLR (pyruvate kinase L/R)
- EPOR (erythropoietin receptor)
- CA12 (carbonic anhydrase 12)
- REEP4 (receptor accessory protein 4)
- PLXNB1 (plexin B1)
- WNT7A (Wnt family member 7A)
- JMJD7 (jumonji domain containing 7)
- RASA1 (RAS p21 protein activator 1)
- NOTCH1 (notch receptor 1)
- AMACR (alpha-methylacyl-CoA racemase)
- ABL1 (ABL proto-oncogene 1, non-receptor tyrosine kinase)
- ADH5 (alcohol dehydrogenase 5 (class III), chi polypeptide)
- FBXO9 (F-box protein 9)
- GRID2 (glutamate ionotropic receptor delta type subunit 2)
- BATF (basic leucine zipper ATF-like transcription factor)
- NPEPL1 (aminopeptidase like 1)
- HBB (hemoglobin subunit beta)
- DYNC2LI1 (dynein cytoplasmic 2 light intermediate chain 1)
- GNB5 (G protein subunit beta 5)
- SOX11 (SRY-box transcription factor 11)
- CEP170 (centrosomal protein 170)
- SSTR3 (somatostatin receptor 3)
- GULP1 (GULP PTB domain containing engulfment adaptor 1)
- AQP1 (aquaporin 1 (Colton blood group))
- SNAPC3 (small nuclear RNA activating complex polypeptide 3)
- ITCH (itchy E3 ubiquitin protein ligase)
- PPARG (peroxisome proliferator activated receptor gamma)
- DSG2 (desmoglein 2)
- RNASEH2A (ribonuclease H2 subunit A)
- CCL25 (C-C motif chemokine ligand 25)
- KIF5C (kinesin family member 5C)
- CHRDL1 (chordin like 1)
- PODXL (podocalyxin like)
- SERPINB13 (serpin family B member 13)
- CDHR1 (cadherin related family member 1)
- MVB12B (multivesicular body subunit 12B)
- SLC27A3 (solute carrier family 27 member 3)
- C2CD5 (C2 calcium dependent domain containing 5)
- ERLIN1 (ER lipid raft associated 1)
- BCKDK (branched chain keto acid dehydrogenase kinase)
- PPP1R14B (protein phosphatase 1 regulatory inhibitor subunit 14B)
- DNAJC6 (DnaJ heat shock protein family (Hsp40) member C6)
- RBM15B (RNA binding motif protein 15B)
- EP400 (E1A binding protein p400)
- RENBP (renin binding protein)
- AICDA (activation induced cytidine deaminase)
- SNCA (synuclein alpha)
- MNAT1 (MNAT1 component of CDK activating kinase)
- B9D2 (B9 domain containing 2)
- EDA2R (ectodysplasin A2 receptor)
- NAXD (NAD(P)HX dehydratase)
- RFPL2 (ret finger protein like 2)
- FHL2 (four and a half LIM domains 2)
- CLCN7 (Cl-/H+ antiporter 7)
- BTBD2 (BTB domain containing 2)
- RFX1 (regulatory factor X1)
- SLC3A2 (solute carrier family 3 member 2)
- JPT2 (Jupiter microtubule associated homolog 2)
- IPO9 (importin 9)
- SLC30A10 (solute carrier family 30 member 10)
- KCNK1 (potassium two pore domain channel subfamily K member 1)
- ASRGL1 (asparaginase and isoaspartyl peptidase 1)
- NQO2 (N-ribosyldihydronicotinamide:quinone dehydrogenase 2)
- SRC (SRC proto-oncogene, non-receptor tyrosine kinase)
- CASP6 (caspase 6)
- SPPL2B (signal peptide peptidase like 2B)
- PRX (periaxin)
- CLEC7A (C-type lectin domain containing 7A)
- KAT6A (lysine acetyltransferase 6A)
- NFIB (nuclear factor I B)
- CEP72 (centrosomal protein 72)
- FBXL12 (F-box and leucine rich repeat protein 12)
- SIKE1 (suppressor of IKBKE 1)
- PPFIBP2 (PPFIB scaffold protein 2)
- CA14 (carbonic anhydrase 14)
- RREB1 (ras responsive element binding protein 1)
- JUN (Jun proto-oncogene, AP-1 transcription factor subunit)
- RIMS2 (regulating synaptic membrane exocytosis 2)
- PLXDC1 (plexin domain containing 1)
- STXBP2 (syntaxin binding protein 2)
- RPA1 (replication protein A1)
- STX1A (syntaxin 1A)
- SQLE (squalene epoxidase)
- PLXNA1 (plexin A1)
- HNF4G (hepatocyte nuclear factor 4 gamma)
- SPINK2 (serine peptidase inhibitor Kazal type 2)
- H4C3 (H4 clustered histone 3)
- CACYBP (calcyclin binding protein)
- COL8A2 (collagen type VIII alpha 2 chain)
- RGS5 (regulator of G protein signaling 5)
- CDC14A (cell division cycle 14A)
- LILRB3 (leukocyte immunoglobulin like receptor B3)
- CBLL1 (Cbl proto-oncogene like 1)
- APOE (apolipoprotein E)
- CRISP1 (cysteine rich secretory protein 1)
- CAPN10 (calpain 10)
- TRIM13 (tripartite motif containing 13)
- GJB3 (gap junction protein beta 3)

Down-regulated or lower (29):
- AGER (advanced glycosylation end-product specific receptor)
- ALDOA (aldolase, fructose-bisphosphate A)
- ANO10 (anoctamin 10)
- ARL1 (ARF like GTPase 1)
- ATP2C1 (ATPase secretory pathway Ca2+ transporting 1)
- ATP8B4 (ATPase phospholipid transporting 8B4 (putative))
- ATRX (ATRX chromatin remodeler)
- ATXN2L (ataxin 2 like)
- B4GALT7 (beta-1,4-galactosyltransferase 7)
- CD84 (CD84 molecule)
- CDKN1A (cyclin dependent kinase inhibitor 1A)
- COPB2 (coat protein complex I subunit beta 2)
- CPOX (coproporphyrinogen oxidase)
- DPP6 (dipeptidyl peptidase like 6)
- EED (embryonic ectoderm development)
- FKBP4 (FKBP prolyl isomerase 4)
- FOXG1 (forkhead box G1)
- LHX2 (LIM homeobox 2)
- LPGAT1 (lysophosphatidylglycerol acyltransferase 1)
- MACF1 (microtubule actin crosslinking factor 1)
- MYL4 (myosin light chain 4)
- NCK2 (NCK adaptor protein 2)
- PSMG1 (proteasome assembly chaperone 1)
- RFX5 (regulatory factor X5)
- RGS10 (regulator of G protein signaling 10)
- SMNDC1 (survival motor neuron domain containing 1)
- TIMM9 (translocase of inner mitochondrial membrane 9)
- TPI1 (triosephosphate isomerase 1)
- ZMYM2 (zinc finger MYM-type containing 2)
